Tolmetin_MIA PaCa-2
Homo sapiens, Harmonizome dataset Tahoe Therapeutics Tahoe 100M Perturbation Atlas

Tolmetin perturbation in MIA PaCa-2 cell line (Tahoe Therapeutics)

Set type: drug perturbation
Association: gene-drug perturbation associations by differential expression of gene following drug perturbation
Measurement: gene expression by RNA-seq

Increased expression (100):
- HSPA5 (heat shock protein family A (Hsp70) member 5)
- ERRFI1 (ERBB receptor feedback inhibitor 1)
- TXNRD1 (thioredoxin reductase 1)
- HSP90AB1 (heat shock protein 90 alpha family class B member 1)
- ITGB1 (integrin subunit beta 1)
- SLC38A2 (solute carrier family 38 member 2)
- HSP90B1 (heat shock protein 90 beta family member 1)
- TMSB4X (thymosin beta 4 X-linked)
- HNRNPA2B1 (heterogeneous nuclear ribonucleoprotein A2/B1)
- NPM1 (nucleophosmin 1)
- AHNAK (AHNAK nucleoprotein)
- MYH9 (myosin heavy chain 9)
- MACF1 (microtubule actin crosslinking factor 1)
- BCAR3 (BCAR3 adaptor protein, NSP family member)
- PABPC1 (poly(A) binding protein cytoplasmic 1)
- CENPF (centromere protein F)
- UAP1 (UDP-N-acetylglucosamine pyrophosphorylase 1)
- SLC4A7 (solute carrier family 4 member 7)
- EEF2 (eukaryotic translation elongation factor 2)
- APP (amyloid beta precursor protein)
- STAT1 (signal transducer and activator of transcription 1)
- TRIP12 (thyroid hormone receptor interactor 12)
- PRKDC (protein kinase, DNA-activated, catalytic subunit)
- DYNC1H1 (dynein cytoplasmic 1 heavy chain 1)
- SMURF2 (SMAD specific E3 ubiquitin protein ligase 2)
- YWHAE (tyrosine 3-monooxygenase/tryptophan 5-monooxygenase activation protein epsilon)
- CAPRIN2 (caprin family member 2)
- ANKRD11 (ankyrin repeat domain 11)
- YWHAZ (tyrosine 3-monooxygenase/tryptophan 5-monooxygenase activation protein zeta)
- KDM3A (lysine demethylase 3A)
- TOP2A (DNA topoisomerase II alpha)
- AP2B1 (adaptor related protein complex 2 subunit beta 1)
- TOP1 (DNA topoisomerase I)
- EREG (epiregulin)
- LOC112694756 (uncharaterized LOC112694756)
- CANX (calnexin)
- PGK1 (phosphoglycerate kinase 1)
- SLC20A1 (solute carrier family 20 member 1)
- TM4SF1 (transmembrane 4 L six family member 1)
- MATR3 (matrin 3)
- YWHAQ (tyrosine 3-monooxygenase/tryptophan 5-monooxygenase activation protein theta)
- HNRNPU (heterogeneous nuclear ribonucleoprotein U)
- GARS1 (glycyl-tRNA synthetase 1)
- PPP2R2A (protein phosphatase 2 regulatory subunit Balpha)
- MKI67 (marker of proliferation Ki-67)
- RTN4 (reticulon 4)
- CTNNA1 (catenin alpha 1)
- ADAM17 (ADAM metallopeptidase domain 17)
- ZEB1 (zinc finger E-box binding homeobox 1)
- EIF1 (eukaryotic translation initiation factor 1)
- XPO1 (exportin 1)
- PHLDB2 (pleckstrin homology like domain family B member 2)
- IGF2BP2 (insulin like growth factor 2 mRNA binding protein 2)
- JMJD1C (jumonji domain containing 1C)
- SPAG9 (sperm associated antigen 9)
- ZFAND3 (zinc finger AN1-type containing 3)
- ASAP1 (ArfGAP with SH3 domain, ankyrin repeat and PH domain 1)
- CSDE1 (cold shock domain containing E1)
- RAI1 (retinoic acid induced 1)
- HSPA8 (heat shock protein family A (Hsp70) member 8)
- NAMPT (nicotinamide phosphoribosyltransferase)
- CLTC (clathrin heavy chain)
- SYNCRIP (synaptotagmin binding cytoplasmic RNA interacting protein)
- SFPQ (splicing factor proline and glutamine rich)
- TMEM41B (transmembrane protein 41B)
- USP9X (ubiquitin specific peptidase 9 X-linked)
- IGF2BP3 (insulin like growth factor 2 mRNA binding protein 3)
- RERE (arginine-glutamic acid dipeptide repeats)
- HDLBP (high density lipoprotein binding protein)
- SRGAP1 (SLIT-ROBO Rho GTPase activating protein 1)
- CKAP5 (cytoskeleton associated protein 5)
- HSP90AA1 (heat shock protein 90 alpha family class A member 1)
- MARCHF6 (membrane associated ring-CH-type finger 6)
- ARHGAP5 (Rho GTPase activating protein 5)
- UBR4 (ubiquitin protein ligase E3 component n-recognin 4)
- DNAJB6 (DnaJ heat shock protein family (Hsp40) member B6)
- TNPO1 (transportin 1)
- CSNK1A1 (casein kinase 1 alpha 1)
- PDIA6 (protein disulfide isomerase family A member 6)
- DNAJC5 (DnaJ heat shock protein family (Hsp40) member C5)
- LRPPRC (leucine rich pentatricopeptide repeat containing)
- CALM2 (calmodulin 2)
- PUM2 (pumilio RNA binding family member 2)
- UBR5 (ubiquitin protein ligase E3 component n-recognin 5)
- KMT2C (lysine methyltransferase 2C)
- ANKRD17 (ankyrin repeat domain 17)
- WAC (WW domain containing adaptor with coiled-coil)
- HSPD1 (heat shock protein family D (Hsp60) member 1)
- EEF1A1 (eukaryotic translation elongation factor 1 alpha 1)
- EIF3A (eukaryotic translation initiation factor 3 subunit A)
- HSPA9 (heat shock protein family A (Hsp70) member 9)
- YWHAG (tyrosine 3-monooxygenase/tryptophan 5-monooxygenase activation protein gamma)
- GPRC5A (G protein-coupled receptor class C group 5 member A)
- TM9SF3 (transmembrane 9 superfamily member 3)
- HNRNPH1 (heterogeneous nuclear ribonucleoprotein H1)
- SRRM2 (serine/arginine repetitive matrix 2)
- IPO7 (importin 7)
- RPL3 (ribosomal protein L3)
- LUC7L2 (LUC7 like 2, pre-mRNA splicing factor)
- DYRK1A (dual specificity tyrosine phosphorylation regulated kinase 1A)

Decreased expression (100):
- TP63 (tumor protein p63)
- VIM (vimentin)
- TMSB10 (thymosin beta 10)
- NFAT5 (nuclear factor of activated T cells 5)
- HLA-B (major histocompatibility complex, class I, B)
- MT2A (metallothionein 2A)
- SEMA3A (semaphorin 3A)
- GAPDH (glyceraldehyde-3-phosphate dehydrogenase)
- GBE1 (1,4-alpha-glucan branching enzyme 1)
- CD44 (CD44 molecule (IN blood group))
- EFNA5 (ephrin A5)
- SERPINE1 (serpin family E member 1)
- RPL35A (ribosomal protein L35a)
- FTL (ferritin light chain)
- CADM2 (cell adhesion molecule 2)
- DLG1 (discs large MAGUK scaffold protein 1)
- TNS3 (tensin 3)
- ZDHHC14 (zDHHC palmitoyltransferase 14)
- ESYT2 (extended synaptotagmin 2)
- POTEF (POTE ankyrin domain family member F)
- HMGA1 (high mobility group AT-hook 1)
- HLA-A (major histocompatibility complex, class I, A)
- RAB7A (RAB7A, member RAS oncogene family)
- RPL37A (ribosomal protein L37a)
- FTH1 (ferritin heavy chain 1)
- SEMA3C (semaphorin 3C)
- EPHA4 (EPH receptor A4)
- CSMD3 (CUB and Sushi multiple domains 3)
- IL1RAPL1 (interleukin 1 receptor accessory protein like 1)
- RPS6 (ribosomal protein S6)
- RASSF8 (Ras association domain family member 8)
- RPL31 (ribosomal protein L31)
- RPL36 (ribosomal protein L36)
- RPS8 (ribosomal protein S8)
- PTMA (prothymosin alpha)
- RPS19 (ribosomal protein S19)
- P4HB (prolyl 4-hydroxylase subunit beta)
- IMMP2L (inner mitochondrial membrane peptidase subunit 2)
- RPS12 (ribosomal protein S12)
- ENO2 (enolase 2)
- HSPG2 (heparan sulfate proteoglycan 2)
- MT1E (metallothionein 1E)
- RPLP1 (ribosomal protein lateral stalk subunit P1)
- NFKBIA (NFKB inhibitor alpha)
- SDK1 (sidekick cell adhesion molecule 1)
- GNGT1 (G protein subunit gamma transducin 1)
- TIMP2 (TIMP metallopeptidase inhibitor 2)
- RPS29 (ribosomal protein S29)
- DST (dystonin)
- P4HA1 (prolyl 4-hydroxylase subunit alpha 1)
- B2M (beta-2-microglobulin)
- ECE1 (endothelin converting enzyme 1)
- RNF213 (ring finger protein 213)
- HILPDA (hypoxia inducible lipid droplet associated)
- PFKFB4 (6-phosphofructo-2-kinase/fructose-2,6-biphosphatase 4)
- SERPINA3 (serpin family A member 3)
- MYOF (myoferlin)
- DNER (delta/notch like EGF repeat containing)
- RPL28 (ribosomal protein L28)
- RPL9 (ribosomal protein L9)
- RPL37 (ribosomal protein L37)
- NDRG1 (N-myc downstream regulated 1)
- TGM2 (transglutaminase 2)
- WARS1 (tryptophanyl-tRNA synthetase 1)
- PLEKHA4 (pleckstrin homology domain containing A4)
- EGR1 (early growth response 1)
- RPLP2 (ribosomal protein lateral stalk subunit P2)
- WSB1 (WD repeat and SOCS box containing 1)
- SLC25A37 (solute carrier family 25 member 37)
- IFITM1 (interferon induced transmembrane protein 1)
- ANKRD26 (ankyrin repeat domain 26)
- HDAC9 (histone deacetylase 9)
- RPS10 (ribosomal protein S10)
- PLOD1 (procollagen-lysine,2-oxoglutarate 5-dioxygenase 1)
- RPS27 (ribosomal protein S27)
- LOC102724023 (glutamine amidotransferase class 1 domain containing 3B)
- PCDH1 (protocadherin 1)
- AKAP9 (A-kinase anchoring protein 9)
- MEF2A (myocyte enhancer factor 2A)
- PIAS2 (protein inhibitor of activated STAT 2)
- RPS3 (ribosomal protein S3)
- RPS23 (ribosomal protein S23)
- SLCO4A1 (solute carrier organic anion transporter family member 4A1)
- ZMIZ2 (zinc finger MIZ-type containing 2)
- RPL12 (ribosomal protein L12)
- GNPDA1 (glucosamine-6-phosphate deaminase 1)
- HERC4 (HECT and RLD domain containing E3 ubiquitin protein ligase 4)
- RPL36A (ribosomal protein L36a)
- RPS13 (ribosomal protein S13)
- TNFRSF6B (TNF receptor superfamily member 6b)
- DPYSL2 (dihydropyrimidinase like 2)
- EPB41 (erythrocyte membrane protein band 4.1)
- CFAP299 (cilia and flagella associated protein 299)
- SLK (STE20 like kinase)
- ARL4C (ARF like GTPase 4C)
- SP100 (SP100 nuclear body protein)
- CLIP2 (CAP-Gly domain containing linker protein 2)
- DYNC2I1 (dynein 2 intermediate chain 1)
- RPL26 (ribosomal protein L26)
- TRIM56 (tripartite motif containing 56)
